CPD003 PC3 6H-pyrvinium pamoate-10.0
Homo sapiens, Enrichr library LINCS L1000 Chem Pert

Set type: genes differentially expressed after treatment with a drug or compound
Resource: https://clue.io/

Up-regulated or higher (76):
- ADAMTS8 (ADAM metallopeptidase with thrombospondin type 1 motif 8)
- ADCY2 (adenylate cyclase 2)
- ADH5 (alcohol dehydrogenase 5 (class III), chi polypeptide)
- ADRA2B (adrenoceptor alpha 2B)
- APEH (acylaminoacyl-peptide hydrolase)
- APOA1 (apolipoprotein A1)
- ARID5B (AT-rich interaction domain 5B)
- ARNT2 (aryl hydrocarbon receptor nuclear translocator 2)
- ATP5F1D (ATP synthase F1 subunit delta)
- ATP6V1E1 (ATPase H+ transporting V1 subunit E1)
- C5 (complement C5)
- CACNA1I (calcium voltage-gated channel subunit alpha1 I)
- CALM1 (calmodulin 1)
- CASP1 (caspase 1)
- CBLB (Cbl proto-oncogene B)
- COCH (cochlin)
- DNAH9 (dynein axonemal heavy chain 9)
- DPYSL4 (dihydropyrimidinase like 4)
- EDA2R (ectodysplasin A2 receptor)
- ERC2 (ELKS/RAB6-interacting/CAST family member 2)
- FGA (fibrinogen alpha chain)
- IGF2R (insulin like growth factor 2 receptor)
- ITGBL1 (integrin subunit beta like 1)
- KIF5C (kinesin family member 5C)
- L1CAM (L1 cell adhesion molecule)
- MRPL33 (mitochondrial ribosomal protein L33)
- NOS3 (nitric oxide synthase 3)
- NPAS2 (neuronal PAS domain protein 2)
- NPEPL1 (aminopeptidase like 1)
- PKLR (pyruvate kinase L/R)
- PLOD2 (procollagen-lysine,2-oxoglutarate 5-dioxygenase 2)
- PLP1 (proteolipid protein 1)
- PLS3 (plastin 3)
- PLSCR2 (phospholipid scramblase 2)
- PLSCR4 (phospholipid scramblase 4)
- PLVAP (plasmalemma vesicle associated protein)
- PLXDC1 (plexin domain containing 1)
- PLXNA1 (plexin A1)
- PLXNB1 (plexin B1)
- PODXL (podocalyxin like)
- POLR3F (RNA polymerase III subunit F)
- POP5 (POP5 ribonuclease P/MRP subunit)
- RAP1GAP (RAP1 GTPase activating protein)
- RBMS1 (RNA binding motif single stranded interacting protein 1)
- RFPL2 (ret finger protein like 2)
- RFX1 (regulatory factor X1)
- RGS5 (regulator of G protein signaling 5)
- RIMS2 (regulating synaptic membrane exocytosis 2)
- RNASEH2A (ribonuclease H2 subunit A)
- RPA1 (replication protein A1)
- RPL18 (ribosomal protein L18)
- RREB1 (ras responsive element binding protein 1)
- SERPINB3 (serpin family B member 3)
- SIKE1 (suppressor of IKBKE 1)
- SLC22A1 (solute carrier family 22 member 1)
- SLC22A5 (solute carrier family 22 member 5)
- SLC27A3 (solute carrier family 27 member 3)
- SLC29A1 (solute carrier family 29 member 1 (Augustine blood group))
- SLC30A10 (solute carrier family 30 member 10)
- SLC38A6 (solute carrier family 38 member 6)
- SLC38A7 (solute carrier family 38 member 7)
- SLC3A2 (solute carrier family 3 member 2)
- SMC1A (structural maintenance of chromosomes 1A)
- SNAPC3 (small nuclear RNA activating complex polypeptide 3)
- SNCA (synuclein alpha)
- SOD2 (superoxide dismutase 2)
- SOX11 (SRY-box transcription factor 11)
- SPINK2 (serine peptidase inhibitor Kazal type 2)
- SPPL2B (signal peptide peptidase like 2B)
- SQLE (squalene epoxidase)
- SRC (SRC proto-oncogene, non-receptor tyrosine kinase)
- SRGN (serglycin)
- SRPK3 (SRSF protein kinase 3)
- SSTR3 (somatostatin receptor 3)
- WASHC3 (WASH complex subunit 3)
- ZSCAN32 (zinc finger and SCAN domain containing 32)

Down-regulated or lower (32):
ACAA2, ALG12, APRT, ARHGAP25, ASB4, ATP2A3, BCLAF1, BECN1, CAPNS1, CAPRIN1, COPZ1, DBP, DHX29, EID1, FHL1, GABRA6, GFI1B, HNRNPH2, IFT81, IPPK, KLHL21, MELK, MPP3, NIPSNAP1, OR2J3,
OXCT1, PARM1, ZNF274, ZNF783, ZNF862, ZNHIT2, ZNHIT6
